CPC013 HCC515 6H-BRD-K48950795-10.0
Homo sapiens, Enrichr library LINCS L1000 Chem Pert

Set type: genes differentially expressed after treatment with a drug or compound
Resource: https://clue.io/

Up-regulated or higher (66):
- ALOX5AP (arachidonate 5-lipoxygenase activating protein)
- ARFIP1 (ARF interacting protein 1)
- BCL6 (BCL6 transcription repressor)
- BMP3 (bone morphogenetic protein 3)
- C5 (complement C5)
- CACNB2 (calcium voltage-gated channel auxiliary subunit beta 2)
- CALU (calumenin)
- CAPRIN1 (cell cycle associated protein 1)
- CBLL1 (Cbl proto-oncogene like 1)
- CLEC4A (C-type lectin domain family 4 member A)
- CNOT8 (CCR4-NOT transcription complex subunit 8)
- CNPY3 (canopy FGF signaling regulator 3)
- COCH (cochlin)
- CUL5 (cullin 5)
- CYP1A2 (cytochrome P450 family 1 subfamily A member 2)
- CYP2A7 (cytochrome P450 family 2 subfamily A member 7)
- DBI (diazepam binding inhibitor, acyl-CoA binding protein)
- DOCK6 (dedicator of cytokinesis 6)
- EDA (ectodysplasin A)
- FMO2 (flavin containing dimethylaniline monoxygenase 2)
- GOLGA1 (golgin A1)
- GYG2 (glycogenin 2)
- HNRNPA3 (heterogeneous nuclear ribonucleoprotein A3)
- IDH3A (isocitrate dehydrogenase (NAD(+)) 3 catalytic subunit alpha)
- IFI44L (interferon induced protein 44 like)
- IFNA14 (interferon alpha 14)
- IFNW1 (interferon omega 1)
- IGKC (immunoglobulin kappa constant)
- IL12A (interleukin 12A)
- IQCH (IQ motif containing H)
- ITGA5 (integrin subunit alpha 5)
- ITGA8 (integrin subunit alpha 8)
- KIF5C (kinesin family member 5C)
- KLF9 (KLF transcription factor 9)
- KLK13 (kallikrein related peptidase 13)
- LOC145678
- LPCAT4 (lysophosphatidylcholine acyltransferase 4)
- NCK1 (NCK adaptor protein 1)
- NOX4 (NADPH oxidase 4)
- NPAS1 (neuronal PAS domain protein 1)
- NPY (neuropeptide Y)
- NRF1 (nuclear respiratory factor 1)
- NRP1 (neuropilin 1)
- NTRK2 (neurotrophic receptor tyrosine kinase 2)
- OXA1L (OXA1L mitochondrial inner membrane insertase)
- P2RY14 (purinergic receptor P2Y14)
- PCLAF (PCNA clamp associated factor)
- PKLR (pyruvate kinase L/R)
- POLB (DNA polymerase beta)
- PPID (peptidylprolyl isomerase D)
- PRAMEF11 (PRAME family member 11)
- PTGES (prostaglandin E synthase)
- PTPN12 (protein tyrosine phosphatase non-receptor type 12)
- PTPN13 (protein tyrosine phosphatase non-receptor type 13)
- PTPN2 (protein tyrosine phosphatase non-receptor type 2)
- QKI (QKI, KH domain containing RNA binding)
- RADX (RPA1 related single stranded DNA binding protein, X-linked)
- RBCK1 (RANBP2-type and C3HC4-type zinc finger containing 1)
- TCF12 (transcription factor 12)
- TM4SF1 (transmembrane 4 L six family member 1)
- TM9SF1 (transmembrane 9 superfamily member 1)
- WNT7A (Wnt family member 7A)
- WSB2 (WD repeat and SOCS box containing 2)
- ZFAND5 (zinc finger AN1-type containing 5)
- ZNF821 (zinc finger protein 821)
- ZNF83 (zinc finger protein 83)

Down-regulated or lower (37):
- CD59 (CD59 molecule (CD59 blood group))
- HESX1 (HESX homeobox 1)
- BCAT2 (branched chain amino acid transaminase 2)
- SDHAF3 (succinate dehydrogenase complex assembly factor 3)
- MROH9 (maestro heat like repeat family member 9)
- EFCAB11 (EF-hand calcium binding domain 11)
- FKBP4 (FKBP prolyl isomerase 4)
- CHMP6 (charged multivesicular body protein 6)
- BBS4 (Bardet-Biedl syndrome 4)
- DPY19L2P2 (DPY19L2 pseudogene 2)
- LINC01565 (long independently transcribed non-coding RNA 1565)
- ADRA1A (adrenoceptor alpha 1A)
- DGKI (diacylglycerol kinase iota)
- COASY (Coenzyme A synthase)
- HLA-DMA (major histocompatibility complex, class II, DM alpha)
- CETN3 (centrin 3)
- CDC27 (cell division cycle 27)
- EPAS1 (endothelial PAS domain protein 1)
- ASMT (acetylserotonin O-methyltransferase)
- HOXA11 (homeobox A11)
- SLC38A6 (solute carrier family 38 member 6)
- KLHL21 (kelch like family member 21)
- BLOC1S1 (biogenesis of lysosomal organelles complex 1 subunit 1)
- DFFB (DNA fragmentation factor subunit beta)
- ANXA11 (annexin A11)
- ATXN7L1 (ataxin 7 like 1)
- BLZF1 (basic leucine zipper nuclear factor 1)
- CYLD (CYLD lysine 63 deubiquitinase)
- JPT2 (Jupiter microtubule associated homolog 2)
- AHNAK (AHNAK nucleoprotein)
- VCL (vinculin)
- BNC2 (basonuclin zinc finger protein 2)
- DNAJB4 (DnaJ heat shock protein family (Hsp40) member B4)
- CEP135 (centrosomal protein 135)
- SH3BP5 (SH3 domain binding protein 5)
- KNOP1 (lysine rich nucleolar protein 1)
- GAS2 (growth arrest specific 2)
